# 9hr griseofulvin

Organism: Rattus norvegicus
Source: Enrichr library TG GATES 2020
Set type: genes differentially expressed in rat or human cells and tissues after a compound
Resource: https://toxico.nibiohn.go.jp/english/

Genes (222):
1700020N01Rikl, Abcb1a, Abcg5, Abcg8, Abracl, Acad11, Ahctf1, Akap7, Akip1, Alas1, ALDR5, Ankrd46, Dao, Apol7a, Por, Arhgef3, Armc10, Arpp19, Atl2, Bcl3, Bmf, Bmp2k, Bri3, C19h1orf198, C1rl,
C8h11orf71, Ca14, Carhsp1, Cdc73, Cdh2, Cebpz, Cep15, Cited2, Clca2, Clcn6, Cldn10, Clic4, Cmc1, Commd1, Cpne8, Csnk1g3, Ctdspl, Cyb561a3, Cyp2j3, Cyp3a23-3a1, Cyp8b1, Dars2, Dcaf11, Dhfr, Dram1,
Dynlt3, Efr3a, Ermard, Exosc3, Fabp12, Fabp5, Fam53b, Fam89a, Fasn, Fbxl4, Fbxl6, Fkbp5, Fmo1, Fndc3b, Fnip1, Pfas, Foxa1, Fpgt, Fubp1, Fundc1, Fzd4, Gadd45b, Galm, Gatb, Glod4,
Glrx, Glyatl2, Golt1a, Gpd1l, Gpr180, Gramd2b, Gsr, Hdip1, Hint3, Hnrnpll, Hopx, Htatip2, Id2, Ift25, Igf2bp3, Il1r1, Il33, Inhbc, Insig1, Insig2, Kat2b, Elk3, Kmt2e, Lap3, Ldaf1,
Ldhd, Lias, Limk2, LOC102549483, LOC102551211, LOC102554026, Lpin1, Lrp5, Mal2, Marveld1, Mcpt1, Mdm2, Me1, Mettl15, METTL7A1, Mknk2, Mmgt1, Mrpl49, Mrpl50, Mt2, Mx1, Myorg, Nat8f5, Nfia, Nmrk1,
Nploc4, Nr1i3, Nr3c1, Ntpcr, Nubpl, Nudcd1, Nudt18, Nupr1, Osgin1, Paip1, Palm2akap2, Pawr, Pctp, Pdp2, Pkdcc, Pla2g12a, Plin2, Pmvk, Ppp1r12a, Prelid2, Psma7, Psmc1, Psmc2, Psmc4, Psmc5,
Psmd1, Psmd11, Psmd12, Psmd14, Psmd5, Psmd9, Pspc1, Ptger3, Ptgr1, R3hdm2, Rab40b, Rab6a, Rbbp9, Rbpj, Rdh14, Reps2, Retreg1, Rhbdf1, Rnd2, Rnf170, Rnls, Sdhaf3, Sh2d4a, Sh3bgrl, Slc25a12,
Slc30a7, Slc35e3, Slc38a2, Slc3a2, Slc44a4, Slco1a4, Slco2a1, Slfn5, Smarca2, Smoc1, Spink1, Srxn1, Stac3, Sult1c2a, Syt7, Tasor, Tcea3, Tex2, Tfrc, Thrsp, Tinf2, Tom1l2, Trim25, Tsc22d3, Tubb4b,
Txnl1, Txnrd1, Uba5, Ubxn4, Ubxn8, Ugp2, Ugt2a1, Ugt2b1, Unkl, Usp14, Vav2, Vcpip1, Veph1, Wipi1, Wsb1, Xpa, Yeats4, Zfand2a, Zfp593, Zfp612, Znhit1, Zranb2
